Set: CPC017 A549 6H-rev-5901-10.0
Species: Homo sapiens
Database: Enrichr library LINCS L1000 Chem Pert
Set type: genes differentially expressed after treatment with a drug or compound
Resource: https://clue.io/

Up-regulated or higher (69):
- ZPBP (zona pellucida binding protein)
- ADCY2 (adenylate cyclase 2)
- ATF7IP (activating transcription factor 7 interacting protein)
- ATN1 (atrophin 1)
- BLK (BLK proto-oncogene, Src family tyrosine kinase)
- PYGL (glycogen phosphorylase L)
- ALDH3B1 (aldehyde dehydrogenase 3 family member B1)
- ATP6V0E1 (ATPase H+ transporting V0 subunit e1)
- ETS2 (ETS proto-oncogene 2, transcription factor)
- NR0B1 (nuclear receptor subfamily 0 group B member 1)
- GP2 (glycoprotein 2)
- ABHD2 (abhydrolase domain containing 2, acylglycerol lipase)
- AP3S2 (adaptor related protein complex 3 subunit sigma 2)
- ARID4A (AT-rich interaction domain 4A)
- STK10 (serine/threonine kinase 10)
- GRID2 (glutamate ionotropic receptor delta type subunit 2)
- NRG1 (neuregulin 1)
- ATP9B (ATPase phospholipid transporting 9B)
- CD8B (CD8 subunit beta)
- CLDN7 (claudin 7)
- ERG (ETS transcription factor ERG)
- IKBKB (inhibitor of nuclear factor kappa B kinase subunit beta)
- CD69 (CD69 molecule)
- ADAMTS2 (ADAM metallopeptidase with thrombospondin type 1 motif 2)
- BCR (BCR activator of RhoGEF and GTPase)
- NPM1 (nucleophosmin 1)
- ATF4 (activating transcription factor 4)
- B4GALT1 (beta-1,4-galactosyltransferase 1)
- BRCA1 (BRCA1 DNA repair associated)
- CEP135 (centrosomal protein 135)
- ACO2 (aconitase 2)
- BAG3 (BAG cochaperone 3)
- BEND5 (BEN domain containing 5)
- CAMK2B (calcium/calmodulin dependent protein kinase II beta)
- CLTB (clathrin light chain B)
- ABI2 (abl interactor 2)
- CWH43 (cell wall biogenesis 43 C-terminal homolog)
- AMACR (alpha-methylacyl-CoA racemase)
- ZYX (zyxin)
- CPS1-IT1 (CPS1 intronic transcript 1)
- ARFRP1 (ARF related protein 1)
- DMP1 (dentin matrix acidic phosphoprotein 1)
- ARFGEF1 (ARF guanine nucleotide exchange factor 1)
- AOAH (acyloxyacyl hydrolase)
- BAZ2A (bromodomain adjacent to zinc finger domain 2A)
- CSTF1 (cleavage stimulation factor subunit 1)
- ARL3 (ARF like GTPase 3)
- APBB2 (amyloid beta precursor protein binding family B member 2)
- ZZEF1 (zinc finger ZZ-type and EF-hand domain containing 1)
- ZSCAN16 (zinc finger and SCAN domain containing 16)
- BCAT2 (branched chain amino acid transaminase 2)
- ABRAXAS2 (abraxas 2, BRISC complex subunit)
- GUCY1B2 (guanylate cyclase 1 soluble subunit beta 2 (pseudogene))
- GM2A (ganglioside GM2 activator)
- CSGALNACT2 (chondroitin sulfate N-acetylgalactosaminyltransferase 2)
- ZNF10 (zinc finger protein 10)
- BRD3OS (BRD3 opposite strand)
- DHRS12 (dehydrogenase/reductase 12)
- CYP2R1 (cytochrome P450 family 2 subfamily R member 1)
- CLCNKB (chloride voltage-gated channel Kb)
- CPS1 (carbamoyl-phosphate synthase 1)
- GTPBP4 (GTP binding protein 4)
- ZSCAN12 (zinc finger and SCAN domain containing 12)
- ARID1A (AT-rich interaction domain 1A)
- CDH2 (cadherin 2)
- ADCK2 (aarF domain containing kinase 2)
- PRY (PTPN13 like Y-linked)
- CAMSAP1 (calmodulin regulated spectrin associated protein 1)
- DCTN5 (dynactin subunit 5)

Down-regulated or lower (61):
- ABCA1 (ATP binding cassette subfamily A member 1)
- ACAA1 (acetyl-CoA acyltransferase 1)
- ADRA1A (adrenoceptor alpha 1A)
- AFF1 (ALF transcription elongation factor 1)
- ANKRD12 (ankyrin repeat domain 12)
- AOX1 (aldehyde oxidase 1)
- APEH (acylaminoacyl-peptide hydrolase)
- ARPC2 (actin related protein 2/3 complex subunit 2)
- ASAP2 (ArfGAP with SH3 domain, ankyrin repeat and PH domain 2)
- ASIC2 (acid sensing ion channel subunit 2)
- BLTP1 (bridge-like lipid transfer protein family member 1)
- C2CD2L (C2CD2 like)
- CD81 (CD81 molecule)
- CHAC1 (ChaC glutathione specific gamma-glutamylcyclotransferase 1)
- CINP (cyclin dependent kinase 2 interacting protein)
- CLN3 (CLN3 lysosomal/endosomal transmembrane protein, battenin)
- CNOT4 (CCR4-NOT transcription complex subunit 4)
- CUL4B (cullin 4B)
- DBH (dopamine beta-hydroxylase)
- DNAH9 (dynein axonemal heavy chain 9)
- DYRK1B (dual specificity tyrosine phosphorylation regulated kinase 1B)
- ELOVL6 (ELOVL fatty acid elongase 6)
- EP300 (EP300 lysine acetyltransferase)
- FBXO9 (F-box protein 9)
- GALR2 (galanin receptor 2)
- GPR22 (G protein-coupled receptor 22)
- GSK3A (glycogen synthase kinase 3 alpha)
- H2BC8 (H2B clustered histone 8)
- HEMK1 (HemK methyltransferase 1, mitochondrial release factors N(5)-glutamine)
- HNRNPL (heterogeneous nuclear ribonucleoprotein L)
- HTR5A (5-hydroxytryptamine receptor 5A)
- ICOS (inducible T cell costimulator)
- IDH3A (isocitrate dehydrogenase (NAD(+)) 3 catalytic subunit alpha)
- ITCH (itchy E3 ubiquitin protein ligase)
- ITPR1 (inositol 1,4,5-trisphosphate receptor type 1)
- KBTBD2 (kelch repeat and BTB domain containing 2)
- KCNJ1 (potassium inwardly rectifying channel subfamily J member 1)
- LDB3 (LIM domain binding 3)
- LDHC (lactate dehydrogenase C)
- LMO4 (LIM domain only 4)
- MLN (motilin)
- MTERF3 (mitochondrial transcription termination factor 3)
- NPEPL1 (aminopeptidase like 1)
- NUP188 (nucleoporin 188)
- P2RY14 (purinergic receptor P2Y14)
- P2RY2 (purinergic receptor P2Y2)
- PHKA1 (phosphorylase kinase regulatory subunit alpha 1)
- PREPL (prolyl endopeptidase like)
- PRKCI (protein kinase C iota)
- PWP1 (PWP1 homolog, endonuclein)
- RACGAP1 (Rac GTPase activating protein 1)
- RBCK1 (RANBP2-type and C3HC4-type zinc finger containing 1)
- REEP4 (receptor accessory protein 4)
- RPA1 (replication protein A1)
- RREB1 (ras responsive element binding protein 1)
- SOX11 (SRY-box transcription factor 11)
- TJAP1 (tight junction associated protein 1)
- TOMM70 (translocase of outer mitochondrial membrane 70)
- UBE3C (ubiquitin protein ligase E3C)
- USP15 (ubiquitin specific peptidase 15)
- YIPF1 (Yip1 domain family member 1)
